# CPC006 SW948 6H-BRD-K32536677-10.0

Organism: Homo sapiens
Source: Enrichr library LINCS L1000 Chem Pert
Set type: genes differentially expressed after treatment with a drug or compound
Resource: https://clue.io/

Up-regulated or higher (95):
RREB1, UBAP2L, BBS4, HTR5A, NBR1, P2RY14, SOX11, ARHGAP28, EPS15, SMC3, P2RY2, GTPBP8, SHTN1, PPFIBP2, ADARB1, NCR3, ETAA1, TAPBPL, ULK2, ENSA, ASAP2, WASHC3, MIA2, SLC29A1, BAG3,
ATOSB, TM9SF2, IGFALS, TGM2, DECR2, HUNK, SYNRG, COL4A3, LAMB4, OPRM1, MAP2K2, HUS1, LAMP2, JAK3, PLSCR2, MLX, RBCK1, PPIA, MYO10, VEGFA, SLC26A1, TBX2, NOX4, MT1G, LOXL2,
IGHM, INVS, NEU2, CALU, EDEM1, UBR7, RTN3, PRCP, IL16, RELB, MAGI1, KDM4C, PRNP, RNF34, ID4, PRPF4, PLIN3, DDX28, PATJ, WSB1, TMT1A, ITGA2B, TANC2, IDH3A, MEIS3P1,
PDE4DIP, PRPF18, CYP1A2, KDM4A, IFT81, ICAM2, ADRA1A, PGAM1, NRXN2, EHD2, MPP3, GMFB, AHCYL2, KCNK5, OPTN, LSM14A, KDM5B, NSUN6, KCNJ12, OLFML2B

Down-regulated or lower (64):
CDC45, CRYBB1, CDH11, MISP, GHITM, ATP6V0A2, ARHGAP25, DNAJC4, B4GALT1, PSMC6, AMT, CSPG5, ADCY2, HLA-DPA1, CCDC33, ACADL, SLC25A16, BLOC1S1, BBX, ABCA6, CCDC81, ETHE1, ATP6V1C1, CHI3L1, KIAA0319L,
HEG1, ERBB3, CIB2, ADGRB3, CRYBB2P1, ESRRA, DHRS2, ADM, BTBD3, CNTNAP1, AMZ2, BMP2K, ESRP2, COBLL1, CHKA, CCL5, CD7, CEACAM1, DKFZP547G183, DPY19L2P2, CCDC40, CACNB1, CD55, BLNK, CEP83,
HESX1, EIF1B, EIF1AX, GATA2, ALDH18A1, CHCHD7, DFFB, DIAPH1, AP3S2, MAGEB2, ZNF862, EHMT1, ABHD2, ABCA5
